K562 CUDC-907 10NM 24H
Homo sapiens, Enrichr library Sciplex Drug Perturbation Signatures 2025

Set type: genes differentially expressed after treatment with a drug or compound
Resource: https://jaspar.elixir.no/

Up-regulated or higher (499):
FOXN3, LOXL2, TGFBR3, LUZP1, ALPL, ACSL3, ATP2B1, SIPA1L3, SH3PXD2B, LIMA1, RPS27A, TUBA1A, NABP1, ZNF367, UBE2D2, EZH1, CCDC92, SAMD8, IGSF1, SKAP2, LRBA, FTH1, PKM, BICD1, HIVEP3,
BBS9, LPGAT1, TEX9, PRKCI, PIK3R1, FBXL17, SMIM14, FGGY, INTS6, EVI5, TENM1, PLD3, PDCD6IP, RBPJ, CD44, DLGAP4, TANC2, ERN1, FRMD5, ATM, RALGPS1, MAP3K2, EGR1, AAK1, RAP1B,
CCSER2, KRT8, SNX29, DNM3, RPL28, OPHN1, C3, LDLRAD3, ANKRD6, REV3L, ALDH1A2, EML6, KIF1B, MRTFA, CBR4, IRGM, RIPOR3, RABGAP1L, SNX6, CREB3L2, STK24, GRB10, RNF138, SERP1, IQGAP2,
ZCCHC24, PI4KA, PPCDC, PLEC, TMEM164, TTC28, CLSTN1, SUPT3H, RBMS2, SLC20A1, NBEAL1, TBC1D19, GRN, TRPM3, IGF2R, EXOC6B, EXTL3, DYM, GSN, JAZF1, INTS4, GRK5, CNIH3, ERV3-1, ENSA,
AZIN2, CERS4, ACYP2, KDM6A, FBXL13, AKT3, HS2ST1, TIMP1, PRAG1, ARRDC4, RSRP1, RBM47, COL26A1, GMPR, SYNE2, FAM53C, UBE2E2, TRIM33, SERPINB9, IFI6, ARID4B, MAN2A1, ZBTB20, RUNX1, ARMC9,
TBK1, HSPG2, PTPRJ, PCNX2, GOLGB1, ATP2B4, POLR2L, SPIDR, TMSB10, COL1A1, FYN, YPEL1, GDF15, ZC3HAV1, H1-2, BRWD3, LTBP1, NEDD4L, GPR173, TIMP3, NEBL, ERO1B, CAMSAP2, MGAT5, CADM2,
DNAJC1, RAB3B, PARP4, STT3B, SRGAP2C, DNAH14, TAFA2, NRXN3, FSCN1, SPTBN1, EIF4G3, JUP, PHF14, CAMTA1, SGPL1, TMEM131L, STIM2, RAPGEF2, NFAT5, SUCO, ANXA4, ZNF280D, TYW1B, VPS26C, NMT2,
FRYL, ITPR2, C1D, DOCK4, PRKN, SWI5, TRIP4, MAN1C1, GATA1, EPB41L1, DAPK1, SRPK2, MARCHF8, VDR, FAM117A, BTBD9, SPAG9, DENND4A, FLT1, FAM184A, SLC22A23, ERC1, SND1, RNFT2, ALPK1,
MICAL3, RERE, CALN1, MRPL13, HERC4, MECOM, SIL1, TEX15, RPL18A, ITSN1, EPS15, EPPK1, ZFAND6, AKR1A1, KRT18, AP1S2, DENND4C, KDM4A, NES, PCBP3, ADGRB3, ITGAX, CAP1, MAGI3, CALU,
MFGE8, GLCCI1, KCNAB2, RTN4, ATP8A2, CDCP1, UBE2H, RELN, CPEB4, ABCC5, PCMTD1, CD164, ARID5B, MAPK1, INPP4A, IL1R1, BMP2K, NOSTRIN, TCF7L2, FGD4, TBC1D32, STAU2, TPST1, OSBPL3, FMN1,
CLU, EGLN3, ARHGEF12, MAP7, ATP1A4, LOC112694756, BSG, PLEKHH2, RGS20, ZMIZ1, ATRX, SEPTIN6, USP53, FBXL2, XPR1, MANBA, SERTAD2, SAMSN1, DIPK1A, PIGM, ULK4, KIF13B, MEF2A, ZFC3H1, STK38,
MAML3, KMT2A, CRADD, PPIB, TNIK, SUGCT, FOXO3, ANO10, SACK1A, SORBS1, YWHAQ, STAT3, SCAPER, VGF, F11R, DMD, SYNGAP1, H2BC15, HIP1, ARHGAP9, ACACB, TNFRSF10B, THRB, GALNT1, VCL,
RASSF3, SCN9A, SPTAN1, EPHB6, MCF2L2, IL6ST, DOCK9, MAN1A1, KCNAB1, SQSTM1, TSPAN5, CALM2, ADGRE5, KDM5B, CLTCL1, ASAP1, STK4, CTNNA1, TMSB4X, EEF2, RPS3, SIK2, GCLC, DENND2C, RHBDD2,
SSBP3, DLGAP3, BACH2, PELI1, RPS6KA2, ARHGAP26, BCAS3, PPP1R21, ZNF627, EGFL7, RPS12, BABAM2, KAZN, ZSWIM6, TMEM245, SBF2, GRB2, PFKP, PHC2, CDC14A, NFATC2, APLP2, GPCPD1, PRKCE, SSH2,
CASK, RPS2, ADARB1, TMEM154, JARID2, RHCE, RSU1, ABCD3, KRT19, TBCK, NLK, COPA, LNX1, RYR1, RNF144A, GDPD5, ACTG1, ITPR1, MYLIP, HLCS, GNG7, TMEM117, CUX1, CREM, STK17B,
AHCYL2, DAB2, DNM1, SH3KBP1, RFX2, CFAP161, EXOC6, PCMT1, ABHD3, PCED1B, UBE4A, RHOBTB3, CRISPLD2, TUSC3, MACO1, SUFU, DMAP1, MKLN1, GRID1, CAVIN1, ZCCHC14, PRKCA, SFTPA2, GFPT2, RMDN1,
VIM, MYO1D, NUMB, PPM1E, BTG1, STON2, OSBPL6, CMIP, PEAK1, TRPS1, RPL31, CCND3, QTMAN, CHST11, SPIRE1, LAMP2, HMGA1, VAV1, DCP2, COL25A1, UNC13B, RPL37A, ARL15, LAPTM4B, GLCE,
CYP3A5, CASS4, NEO1, CAMK1D, SLC25A12, ACVR1, RPS24, RNF168, NPTXR, PPFIA1, AGPAT4, SIPA1L1, ST6GALNAC3, MMP12, RBFOX2, DCAF6, RHPN2, AHCYL1, SLC2A3, CPPED1, TNFSF9, SMAD5, SPRED1, GXYLT2, TNRC6B,
AFF1, CDK19, OSBPL9, MYO3B, GCNT2, RRBP1, FNBP1, ELL2, SH3BP5, RYBP, MYO1F, RPLP2, RPS6KA3, ADGRE2, STRBP, RPL13A, AHNAK, PPP3CA, ABTB2, H2BC8, USP9X, GMDS, ECE1, MPP2, FN1,
TXNIP, YWHAZ, RPLP1, MAPRE2, PPP1R13B, NPL, PLIN5, IL16, PEDS1, PRKAR2B, IL10RB, NLRP1, LRG1, CTSB, LAPTM4A, RPL11, MMAB, SDCCAG8, RPS21, SAMTOR, ZNF280C, CLIP2, SESN3, HYCC1

Down-regulated or lower (499):
AARS1, ABCC4, ABL1, ABL2, ACACA, ACAP2, ACBD6, ACSS2, ACTN4, ADAMTS3, AFG2A, AGAP1, AGAP3, AGPAT3, AGPS, AIG1, AK1, AKAP9, ANGPT1, ANK1, ANKRD11, ANKRD17, ANKRD27, ANP32A, ANP32B,
ANTXR2, ARFGEF2, ARHGAP11B, ARHGAP21, ARHGAP24, ARHGAP6, ARID1A, ARID1B, ARID2, ARIH2, ASH1L, ASH2L, ASPH, ASPM, ATAD2, ATAD2B, ATAD5, ATXN2, AVL9, BAZ1B, BAZ2B, BBX, BCAT1, BCR, BDP1,
BIRC6, BLM, BMPR1A, BPTF, BRAF, BRCA1, BRIP1, BUB1, CBFA2T3, CCAR1, CCDC47, CCT3, CDC25C, CDC27, CDC42BPA, CDK5RAP2, CDK6, CDKAL1, CDR2, CENPE, CENPF, CENPK, CENPP, CEP152, CEP170,
CEP295, CEP350, CHCHD3, CHD4, CHD8, CHD9, CKAP5, CLASP2, CLIC1, CLSPN, CMC4, CMSS1, CNKSR3, CNOT4, CNST, CNTNAP2, COG5, COMT, COP1, COX8A, CPED1, CR1L, CREBBP, CRTC3, CSDE1,
CSE1L, CTBP2, CTCF, CTSC, CUL1, CUL5, DARS1, DCAF10, DDX10, DDX17, DDX46, DDX56, DFFA, DHX15, DIAPH1, DIAPH3, DIP2B, DNA2, DNAJC7, DNAJC9, DNMT1, DRC8, DROSHA, DSTYK, DYNC1H1,
E2F3, ECPAS, EIF2B3, EIF3A, EIF4G1, EIF5AL1, ELAVL1, ELOVL5, ELOVL6, ENO1, ESRRB, ESYT1, EXOC4, EYA3, FAF1, FAM13A, FAM193A, FANCD2, FANCI, FARS2, FASN, FBXO28, FBXO42, FBXW11, FDPS,
FGF13, FHIT, FOXK2, FXYD5, GALNT5, GART, GBE1, GDA, GNAQ, GNPDA1, GPATCH8, GPBP1L1, GPC5, GPD2, GRIN2D, GSPT1, GTF2I, HEATR1, HERC2, HMBOX1, HMGCS1, HNRNPD, HNRNPR, HP1BP3, HSP90AA1,
HSP90B1, HSPA5, HSPA9, HSPD1, IARS1, IGF2BP1, IGF2BP2, IGF2BP3, IMMP2L, IPO11, IPO7, ITFG1, JMJD1C, KANSL1, KCNQ5, KDM2A, KDM4B, KHDC4, KIF13A, KIF14, KIF18B, KIF2A, KIF2C, KLHDC10, KNTC1,
KPNA6, KPNB1, LARP1, LARS1, LARS2, LDHA, LDLR, LIMD1, LIN28B, LMBR1, LRCH3, LRIF1, LRPPRC, LRRC8B, LUC7L, MAML2, MAP3K20, MAP3K5, MAP4, MAPKAP1, MAU2, MBOAT7, MBTD1, MCEE, MDN1,
MED12, MED13, MED15, MEIOB, MEIS2, METTL15, METTL8, MIA3, MIB1, MKI67, MLLT10, MLXIP, MPHOSPH9, MRPS18B, MRTO4, MSH2, MSI2, MSN, MTCL2, MTDH, MTF2, MTHFD1L, MTHFR, MTREX, MUSK,
MYO19, NBAS, NCAPG2, NDC1, NDUFB9, NFATC2IP, NFATC3, NFIA, NGLY1, NIBAN1, NIPBL, NMU, NOL10, NOL4L, NOL9, NOP58, NR6A1, NRF1, NSD1, NSD2, NSMCE2, NUCKS1, NUP107, NUP153, NUP155,
NUP205, NUP210, NUP214, NUP43, NUP98, ODF2, OLA1, OSBPL8, OSTC, P2RX1, P4HA1, P4HB, PA2G4, PACS1, PCDH9, PCSK6, PDCD11, PDIA3, PDS5A, PDS5B, PDSS2, PEX14, PHACTR4, PHC3, PHF19,
PHF20, PICALM, PIK3CB, PIP4K2A, PKN2, PNISR, POLE, POLE2, POLR1A, POLR1B, POM121, POM121C, PPIG, PPIL2, PPIP5K2, PPM1F, PPP2R5C, PPP4R3A, PPP6R2, PRC1, PRKCB, PRKDC, PRP4K, PRRC2B, PSMA1,
PSMB2, PSMD2, PSMD5, PSME4, PTBP2, PTGES3, PTPN7, PUM1, PUM2, PUM3, PUS7, QSER1, RAB3GAP1, RAD18, RBL1, RBM15, RBM33, RBM6, RBMX, RCL1, RFWD3, RHAG, RHEB, RNASE3, RNF157,
RORA, RPRD2, RPS7, RPTOR, RREB1, RUFY2, SCAF11, SCAI, SCARB1, SCD, SCFD2, SCLT1, SEC31A, SENP5, SENP6, SERPINA2, SETD2, SETX, SIK3, SKA2, SLC19A1, SLC25A17, SLC25A21, SLC25A37, SLC2A13,
SLC38A2, SLC3A2, SLC5A3, SLC6A6, SLC7A11, SLMAP, SLTM, SMARCC1, SMC1A, SMC4, SMCHD1, SMG5, SMIM44, SMYD3, SON, SORT1, SQLE, SREBF2, SRPK1, SRRM2, SSBP2, ST3GAL3, STAG2, STAT5A, STIL,
STK40, STXBP5, SUGP2, SUMF1, SUPT16H, SUSD1, SUZ12, TACC3, TAF1, TAF15, TAF3, TAOK1, TAPBP, TASOR2, TBC1D22A, TBL1X, TCF12, TET1, TFCP2, TFDP2, TFR2, TFRC, TGOLN2, TIAM2, TLK1,
TMEM135, TMEM181, TMEM209, TMEM230, TMOD1, TNFAIP8, TNPO1, TNPO2, TNPO3, TOP2A, TOP2B, TOX4, TPR, TPST2, TPX2, TRAP1, TRIM37, TRPC4AP, TTC17, TTC27, TUBB, TUBD1, TXNRD1, U2SURP, UBA2,
UBA6, UBAC2, UBAP2, UBE2E1, UBE2G2, UBE2K, UBE2L3, UBE2R2, UBE3C, UBE4B, UBR1, UBR4, UBR5, UFD1, UNC13D, UQCRH, URB1, USP14, USP32, UTP4, VAPB, VKORC1L1, VPS13D, VRK1, VTI1A,
VWDE, WDR4, WNK1, WRN, XKR3, XPO4, XRCC2, XRCC5, YARS1, YES1, YTHDF2, ZBTB35, ZC3HC1, ZCCHC7, ZDHHC14, ZEB2, ZFPM2, ZFR, ZMYND8, ZNF106, ZNF146, ZNF207, ZRANB3, ZYG11A
